# BA-31-AB30_0.1uM

Organism: Homo sapiens
Source: Harmonizome dataset NIBR DRUG-seq U2OS MoA Box Gene Expression Profiles
Set type: drug perturbation
Association: gene-drug perturbation associations by differential expression of gene following drug perturbation
Measurement: gene expression by RNA-seq

Dose=0.1uM, Avosentan, Endothelin ETA Receptor Antagonists targeting EDNRA (Novartis, 9912992)

Increased expression (6):
- RPLP1 (ribosomal protein lateral stalk subunit P1)
- MTLN (mitoregulin)
- HMGA1 (high mobility group AT-hook 1)
- RPLP2 (ribosomal protein lateral stalk subunit P2)
- TMEM258 (transmembrane protein 258)
- OST4 (oligosaccharyltransferase complex subunit 4, non-catalytic)

Link: https://pubchem.ncbi.nlm.nih.gov/compound/9912992
